# K562 AZACITIDINE 10UM 24H

Organism: Homo sapiens
Source: Enrichr library Sciplex Drug Perturbation Signatures 2025
Set type: genes differentially expressed after treatment with a drug or compound
Resource: https://jaspar.elixir.no/

Up-regulated or higher (500):
AAK1, AARS1, ACAP2, ACTG1, ACTN1, ACTR2, ACTR3, ACVR1, ACYP2, ADAM17, ADCY7, ADD1, AGO3, AHCYL2, AHNAK, AKAP9, AKNA, ALDH1L2, ANAPC16, ANKLE2, ANKRD11, ANKRD13C, ANKRD23, ANKS1A, ANO10,
ANO6, ANXA1, ANXA2, ANXA4, AP2A2, APBB2, APOL6, ARG2, ARHGAP26, ARHGAP35, ARHGEF2, ARID1A, ARID1B, ARID4B, ARPC2, ASH1L, ASNS, ASXL2, ATAD2B, ATF4, ATF5, ATG2A, ATG7, ATP2A3, ATP6V0B,
ATXN2L, AVL9, BACH2, BAZ1A, BAZ1B, BCAP29, BCAS3, BCAT1, BCLAF1, BICD1, BLTP3A, BMPR2, BOD1L1, BPTF, BRCA2, BRD1, BRD4, BRIP1, BRWD1, BTBD9, BTG1, CAMSAP2, CAP1, CAPN2, CAPZB,
CARD11, CARS1, CASK, CAVIN1, CBL, CCNI, CCSER2, CD151, CDCP1, CDK13, CDK19, CENPK, CFAP70, CHORDC1, CIZ1, CLASP1, CLCN3, CLIC1, CLIC4, CLIP1, CLIP2, COL6A2, COL6A3, COMT, CORO7-PAM16,
CPEB3, CPEB4, CPPED1, CPQ, CREB5, CREBBP, CREM, CTNNA1, CYP20A1, DAZAP1, DBN1, DCAF7, DCP1A, DCP2, DCTN2, DDI2, DDX56, DDX60L, DEK, DENR, DHRS3, DIAPH3, DIP2A, DMD, DMGDH,
DMWD, DNAAF9, DNAH8, DNM1, DOCK8, DSCAM, DST, ECD, ECE1, ECI1, EHD2, EIF3I, EIF4G3, EIF5, ELAPOR2, EMP3, ENSA, EPAS1, EPPK1, EPRS1, ERC2, ERN1, EXOC1, EXOC6B, EXOG,
EXOSC6, FAM13B, FAM193A, FBXO28, FBXO42, FER, FGF13, FLNA, FLNB, FLNC, FLOT1, FMNL3, FNBP4, FOXO3, FRYL, FTH1, FTL, FYCO1, FYN, GAB2, GABPB1, GALNT10, GALNT11, GARRE1, GART,
GDE1, GFPT1, GGNBP2, GHITM, GLCE, GLG1, GLIPR1, GMEB1, GNAI3, GNB1, GOLGA2, GOLT1A, GPATCH2L, GPC5, GRB10, GRB2, GRIN2D, H3-3B, HAX1, HEATR5B, HECTD1, HERC4, HGSNAT, HIC2, HLA-E,
HLCS, HNRNPU, HSD17B11, HSPA5, HSPA9, HUWE1, HYCC1, IARS1, IDE, IFI16, IGF2BP2, IL10RB, IL20RB, INHBE, INTS4, INTS7, IP6K1, IPO9, IQGAP1, IQGAP3, ITGAV, ITPKA, ITSN1, JAK1, JMJD1C,
KANSL1, KATNBL1, KCP, KDM7A, KIF13A, KIF13B, KIF4A, KLF6, KLHL18, KLHL22, KLHL5, KMT2A, KRABD3, LARS1, LITAF, LMNA, LONP1, LPGAT1, LPIN2, LRCH3, LRRFIP1, LTBP1, MACROH2A1, MAP1B, MAP3K20,
MAP4, MAPK1, MAPK6, MARCHF3, MAST2, MAVS, MBNL2, MBOAT7, MED15, MEF2A, MFSD12, MGAT5, MICAL2, MICALL1, MICU1, MKLN1, MKNK2, MOB1B, MOCOS, MSR1, MTHFD1L, MYH15, MYH9, MYL6, MYO18B,
MYO9A, MYO9B, N4BP2, N4BP2L2, NAA15, NAMPT, NBAS, NCOA7, NEB, NEBL, NEDD4, NEK7, NF1, NFE2L1, NFE2L2, NIBAN1, NPIPB4, NPLOC4, NRXN3, NSMCE2, NUP214, OGA, OGFOD1, OTUD7B, P2RX4,
PACS1, PARD3, PARD3B, PARG, PARP4, PCED1B, PCSK6, PDLIM7, PHF20, PHGDH, PI4KA, PITPNM2, PKN1, PLEC, POLR3C, POTEF, PPFIA1, PPP1R15A, PPP3CB, PRDM4, PRPSAP1, PRRC2A, PRRC2B, PTK2, PTK2B,
PTPRH, PUM2, QRICH2, RAB11FIP1, RAB27A, RAB3GAP1, RAB3GAP2, RAB6A, RACK1, RALA, RALGAPB, RAPGEF1, RBM15, RBM33, RBM6, RFC4, RHOH, RILPL1, RNF115, RNF130, RNF187, ROCK2, RPS6KA5, RRBP1, RSL1D1,
RSU1, RTN3, RTN4, SACK1A, SAE1, SAMD4A, SAP30BP, SARS2, SCAF1, SCMH1, SCN9A, SDC3, SEL1L, SEPTIN6, SERPINA2, SESN2, SETX, SFTPA2, SGCG, SH3BGRL, SLA2, SLC16A1, SLC1A4, SLC1A5, SLC22A15,
SLC31A1, SLC35D2, SLC35F5, SLC38A1, SLC38A9, SLC3A2, SLC6A9, SLC7A1, SLC7A11, SLC7A5, SLC9A1, SLCO2B1, SMURF2, SNAP29, SNTB2, SNX25, SNX6, SON, SORCS1, SOS2, SPG11, SPIRE1, SPPL2A, SPRR2D, SPTAN1,
SPTBN1, SQSTM1, SRGAP2, SSH1, ST6GALNAC3, STK40, STX12, STX8, STXBP3, STYXL1, SUMF1, TACC1, TAF1, TAF15, TANC2, TANGO2, TANK, TARS1, TBC1D5, TCEA1, TES, THRAP3, THSD4, TIMM44, TMBIM6,
TMEM144, TMEM154, TMEM156, TMEM222, TMOD3, TNKS, TNKS2, TNNT1, TNPO3, TOP1, TOP6BL, TOX4, TPM4, TRAK1, TRIB3, TRIM25, TRIM38, TRIM56, TRIO, TRIP11, TRPM7, TRPS1, TSLIG1, TTC28, TTL,
TUBB6, TULP4, TXNDC12, UBE2B, UBE2G2, UBE2H, UBE2K, UBE2L3, UBN2, UBR4, UGGT2, UNC5B, USO1, USP3, USP34, USP53, USP6NL, USP8, VCL, VEPH1, VIM, VPS8, VTI1A, VWA8, WARS1,
WASF2, WDFY1, WDFY3, WDR1, WEE1, WIPF2, WWP2, XIAP, XKR3, XPO5, XPR1, XRRA1, YARS1, YIPF4, YWHAZ, ZBTB20, ZBTB21, ZBTB40, ZCCHC7, ZDHHC5, ZFAND3, ZFR, ZKSCAN1, ZMYM1, ZYX

Down-regulated or lower (500):
SMARCA4, RPL32, CALR, DMXL1, BZW2, AK1, GALNT5, MYO16, RAB10, METAP1, MDN1, TUBD1, XRCC2, ZMYND8, ATP5MC3, ATAD5, PPP1R9B, EVL, HIPK2, ARHGAP6, CHPT1, SCLT1, SPIDR, GFOD1, SMURF1,
AGAP3, KIAA1958, TBC1D23, HIVEP1, NR2C1, AGAP1, PPP2R5C, PTPRB, MOB3B, ASH2L, SAFB, CRKL, FAM13A, IQGAP2, LDHA, HBE1, HSP90B1, BRAF, H2AC6, CNKSR3, PPIP5K2, MKI67, RIPOR3, TASOR2, NFIA,
SRPK2, CHCHD3, NUP160, GMPR, SORBS1, STXBP5, LDLR, RHD, UBR5, ATP5F1B, MEF2C, ATP6V0A1, AFG2A, CDC42BPA, GNGT1, MMAB, HERC1, GULP1, RPS8, ST8SIA6, RPL29, CLASP2, FAM178B, TOP2A, CHST11,
R3HDM1, CNOT1, NDUFA10, KLHDC10, KDM2A, AGPAT5, HSP90AB1, SFXN5, ATXN7L1, NUP205, CENPF, RHAG, RPL5, TAOK3, OSBPL9, MACC1, CEP85, PDPK1, AIG1, TUBB, RNF138, MAN1A1, ANKRD17, EDARADD, ANK3,
LRP8, P4HA1, GBE1, UBE2G1, TRIT1, SCARB1, NOL4L, HSPA8, UBR3, HSP90AA1, CHCHD2, SMIM44, NR6A1, CFH, PDS5B, EGFL7, SPTB, SGMS1, RPL28, PRKAR2B, LYRM4, SAMSN1, NMU, PSME4, DYNC2I1,
DNAJB6, MED13, ESYT2, MBTD1, CBX5, LPCAT3, PTP4A2, TLN1, LOC112694756, TFCP2, NDUFAF6, ENPP3, RELN, MMS22L, CFAP161, JARID2, RPL38, ZNF292, DIAPH1, MMP12, HNRNPA1, ST6GAL1, TENM1, RHOBTB3, FDPS,
DHX15, NPEPPS, DYRK1A, SMYD3, PRKCA, RCSD1, FAF1, EIF2B3, CTSC, CALU, WRN, HMGCR, MSI2, SMARCC1, TTC3, ZNF106, SEMA4B, ARRB1, SRRM2, THRB, STAT5A, ST3GAL2, STON2, SND1, PTPN7,
DYNC1H1, UBE4B, IMMT, EGLN1, ETFA, FOXK2, MYB, GSE1, MPHOSPH9, ELF2, TRIM33, MLXIP, MCM4, UBAP2, ATF7IP2, ELP6, CHD1, DHX9, ZNF146, CNOT10, HBG1, VAPA, AKR1A1, FDFT1, CLNS1A,
CAMKMT, GPHN, USP15, CHD9, ANAPC5, UBE2R2, APOC1, PSMA1, SIPA1L1, RANBP9, QPRT, ANK1, SLC44A5, URB1, RAD51B, MEIS2, MAP3K4, LEPROT, SUSD1, QKI, NLK, ADIPOR2, H3C4, UQCRH, MBNL1,
SLC25A42, VWDE, NUP210, SLC2A1, TMC6, EVI5, OSBPL3, ANKRD28, KCNQ5, E2F3, ACACA, IPO7, LIMS1, R3HDM2, KCNH2, SRPK1, ARHGAP24, KIF14, EIF5B, NCAM2, ADGRB3, HBG2, GNAQ, CMC4, PHACTR2,
INSIG1, YES1, BABAM2, RCOR1, FRRS1, ETV6, MYO3B, ANP32B, GDNF, CSE1L, TSC22D2, CNST, NFATC2IP, RPS3, PROS1, ARL15, PTBP2, UVRAG, PFKFB4, ELOVL5, PDSS2, CCT4, RNF24, SSBP4, ARHGAP21,
RPS5, KIF2A, ELOVL6, CA8, CDC27, TPR, ZEB2, FHIT, HSPG2, GABRG3, LMBR1, HEATR1, AP3B1, BNIP3L, HSDL2, ENOSF1, LIN28B, NCALD, RFX3, FUS, FAM168A, PTGES3, WWOX, RORA, PEAK1,
AGO1, NUDC, KMT2C, CR1L, GALNT2, CPED1, EGLN3, NSUN4, CCNF, USP47, PEX14, TIMP1, NCAPG2, TOMM20, INTS9, BCL2L1, PLCL1, GALK2, TBL1XR1, CEP85L, NUCKS1, SLC25A37, RASSF3, H2BC8, AHDC1,
PTPN1, HMGCS1, SLC2A3, PHKB, MAML2, BMP2K, TMOD1, LARP1, USP48, SEH1L, UBR1, LRP12, ENO1, ADAMTS3, CHD4, PPM1H, TFR2, SREBF2, HERC2, SCFD2, MITF, GNPDA1, CEP350, PIAS1, FKBP5,
SLC2A13, SLC40A1, MTHFR, RREB1, CMBL, RHEB, RAD23B, TFDP2, DCHS2, KAZN, SEPTIN9, POM121, DNAJC6, GATA2, ARHGAP15, PRKAR1B, PRKCB, SRRM1, MUSK, GABRE, EXOC6, P2RX1, FAM222B, LRBA, LBR,
IGF2BP3, MYO1D, FN1, SATB2, BSG, PKM, TMEM116, ALDH1A2, RPLP1, ARID3A, SLC25A21, CASS4, UBE3D, GAPDH, CBFA2T3, STAU1, DBF4, SLC6A6, RPLP2, LPIN1, CDK6, PCDH9, SLC5A3, OLA1, BUB1,
DHCR24, INTS6L, CLTC, MED12, DNM2, SQLE, SSBP2, ADGRV1, APLP2, CSPP1, ABHD2, TMEM135, CADM2, RABGAP1L, IMMP2L, TFRC, SCAP, CREB3L2, PABPC1, TEC, CCDC57, ERI3, ABCC5, RBMX, KCTD11,
RPL27A, RPS12, ATG5, APTX, SRMS, ABHD18, CRPPA, CD46, CENPP, NGLY1, NLRP1, LYN, FGD6, PRKCSH, ODF2, COX8A, BAZ2B, GOLGA4, TMEM131L, ZRANB3, COMMD1, TPST2, EIF4E, PTGES2, ASPM,
TET1, SLC25A1, ARHGAP18, GMCL1, PCMT1, FAM117A, CD84, GDA, PRKDC, PCM1, MYO19, NAP1L1, FANCA, TGFB1, CDC14A, ADAMTS14, NFATC3, LUZP1, RERE, EPB41, ARHGAP11B, MYH10, NASP, SRGN, GATA1,
ZFPM2, LUC7L, MBOAT2, MECP2, BCL6, ANTXR2, ABCC4, GLUL, EIF4G1, RPS2, HS2ST1, HIP1, SFMBT2, SMAD3, SCD, ITFG1, MBD5, GPC6, REV3L, ATAD2, CTBP2, TRPC4AP, ARHGAP12, SOX6, TOP2B
